# CPC006 PC3 6H-mk-0591-80.0

Organism: Homo sapiens
Source: Enrichr library LINCS L1000 Chem Pert
Set type: genes differentially expressed after treatment with a drug or compound
Resource: https://clue.io/

Up-regulated or higher (74):
- FBXL12 (F-box and leucine rich repeat protein 12)
- CEP76 (centrosomal protein 76)
- COL8A2 (collagen type VIII alpha 2 chain)
- CYP2W1 (cytochrome P450 family 2 subfamily W member 1)
- ATP6V1D (ATPase H+ transporting V1 subunit D)
- NOTCH1 (notch receptor 1)
- ADH5 (alcohol dehydrogenase 5 (class III), chi polypeptide)
- ISYNA1 (inositol-3-phosphate synthase 1)
- TM4SF1 (transmembrane 4 L six family member 1)
- MAIP1 (matrix AAA peptidase interacting protein 1)
- CLCNKB (chloride voltage-gated channel Kb)
- KXD1 (KxDL motif containing 1)
- MNAT1 (MNAT1 component of CDK activating kinase)
- TAF4 (TATA-box binding protein associated factor 4)
- TNK2 (tyrosine kinase non receptor 2)
- ALG8 (ALG8 alpha-1,3-glucosyltransferase)
- ESR1 (estrogen receptor 1)
- UBE2C (ubiquitin conjugating enzyme E2 C)
- SNCA (synuclein alpha)
- BCKDK (branched chain keto acid dehydrogenase kinase)
- ATP2B1 (ATPase plasma membrane Ca2+ transporting 1)
- NUBP2 (NUBP iron-sulfur cluster assembly factor 2, cytosolic)
- IL16 (interleukin 16)
- CA14 (carbonic anhydrase 14)
- PSMB5 (proteasome 20S subunit beta 5)
- HLF (HLF transcription factor, PAR bZIP family member)
- PTK2B (protein tyrosine kinase 2 beta)
- ZNF512B (zinc finger protein 512B)
- PLCE1 (phospholipase C epsilon 1)
- ATP6V0C (ATPase H+ transporting V0 subunit c)
- DBH (dopamine beta-hydroxylase)
- CDH3 (cadherin 3)
- SIRT3 (sirtuin 3)
- CHMP4A (charged multivesicular body protein 4A)
- NOS3 (nitric oxide synthase 3)
- ALDOB (aldolase, fructose-bisphosphate B)
- AMDHD2 (amidohydrolase domain containing 2)
- APOE (apolipoprotein E)
- SLC5A6 (solute carrier family 5 member 6)
- ANP32A (acidic nuclear phosphoprotein 32 family member A)
- ARHGEF3 (Rho guanine nucleotide exchange factor 3)
- CCL25 (C-C motif chemokine ligand 25)
- C2CD5 (C2 calcium dependent domain containing 5)
- GDI2 (GDP dissociation inhibitor 2)
- ATP6V1E1 (ATPase H+ transporting V1 subunit E1)
- EPS8L1 (EPS8 signaling adaptor L1)
- ASRGL1 (asparaginase and isoaspartyl peptidase 1)
- AP3S2 (adaptor related protein complex 3 subunit sigma 2)
- CEP97 (centrosomal protein 97)
- ARHGAP12 (Rho GTPase activating protein 12)
- ERLIN1 (ER lipid raft associated 1)
- ZKSCAN5 (zinc finger with KRAB and SCAN domains 5)
- JUN (Jun proto-oncogene, AP-1 transcription factor subunit)
- KIAA0753 (KIAA0753)
- GLP2R (glucagon like peptide 2 receptor)
- UBQLN2 (ubiquilin 2)
- PLA2G15 (phospholipase A2 group XV)
- ADCY2 (adenylate cyclase 2)
- PHKB (phosphorylase kinase regulatory subunit beta)
- EMC7 (ER membrane protein complex subunit 7)
- NRP2 (neuropilin 2)
- SMNDC1 (survival motor neuron domain containing 1)
- GRID2 (glutamate ionotropic receptor delta type subunit 2)
- DR1 (down-regulator of transcription 1)
- C11ORF48
- EHD1 (EH domain containing 1)
- COL1A1 (collagen type I alpha 1 chain)
- GLUL (glutamate-ammonia ligase)
- DTL (denticleless E3 ubiquitin protein ligase adapter)
- ATP1A1 (ATPase Na+/K+ transporting subunit alpha 1)
- AP2S1 (adaptor related protein complex 2 subunit sigma 1)
- BCL10 (BCL10 immune signaling adaptor)
- CASKIN2 (CASK interacting protein 2)
- CDHR1 (cadherin related family member 1)

Down-regulated or lower (36):
KCNJ16, TRIB3, TSPAN3, EGFR, CDC45, CNOT4, ADAM17, MYO1F, EPHB1, CYLD, COPZ1, LINC00574, ANO10, ARL3, CAPNS1, ACSBG1, ERN1, TUBB6, HNRNPH2, NUS1P3, DCAF6, BCAT2, CACNB1, POP4, LHX2,
HDAC6, ASGR1, MAPKAPK2, KIF14, ASAP3, DDX3X, RECK, TLCD3A, FERMT2, FH, MTCL1
